Organism: Homo sapiens
Source: Harmonizome dataset LINCS L1000 CMAP CRISPR Knockout Consensus Signatures
Set type: gene perturbation
Association: gene-gene associations by differential expression of gene A following perturbation of gene B
Measurement: gene expression by L1000 assay

Increased expression (250):
HMGCS1, IFIT1, CA2, TMEM45A, CXCL10, BST2, DEFB1, SPRED2, CSTA, GET1, SSBP2, IFI44L, S100A2, KRT7, MAP7, TFAP2C, MX1, SHTN1, AQP3, IMPA2, ANXA3, GAB2, WFDC2, ADAMTS1, OAS3,
GBP1, DNAJA1, PCCB, SELENOP, TNFSF10, IFIT3, LIMA1, VANGL1, CXCL9, PEX3, TGFBI, KYNU, ETS2, SEMA3C, PIEZO2, MYOF, TBC1D9, DSE, LMO2, KLK7, MEIS1, GRAMD2B, HSPA4L, SLC39A6, MS4A6A,
SPRR1B, MX2, FOLR1, SQLE, CHST15, AK2, ODC1, MARCHF7, COL4A5, FLRT3, MNDA, CDR2L, PFKP, TRIM22, KRT17, CP, TRAM1, IFI44, CPB1, MSMO1, ALCAM, KRT6A, NNT, SLPI, PLAGL1,
CSK, ISG15, SEPTIN10, COPA, LAMP3, MUC16, PLAT, LDLR, FIS1, CFB, TRMT112, KIF1B, LDOC1, STAT1, BICC1, HLA-B, TRIP6, GUSBP3, FGL2, NREP, STK3, HACD3, TRIM16, PCLAF, EIF5A,
VPS72, RHOA, BAG1, CXCL11, CDA, SELENOT, TASOR2, PSMB8, FCER1A, IFIH1, RHOD, ECHDC1, APEX1, SRP54, TAP1, RIN2, EZR, IFI16, CPS1, ACTB, CMAHP, BTBD3, FUT8, ATP6V1B1, SRSF1,
CTSH, PER3, STIP1, NVL, MOCOS, TNFAIP8, CRIP1, YAP1, CD164, RRS1, ZSCAN31, CDK2AP2, DCTN3, MBOAT7, PJA2, MTX2, SLC9D1, KLK6, ERMP1, CRABP2, IDI1, FDPS, BEX4, MRPS30, MELK,
SERPINB3, MPZL2, ENSA, RRAGA, NOTCH2, ITPRID2, AXL, DCLK1, LAMB3, FBN1, MRPL18, SGMS1, DTX4, PITRM1, RAB32, SC5D, PRSS8, PBK, GMPR2, IL18, PDGFC, TOP1, RIGI, GPRC5A, NAB1,
EHBP1, MFAP5, IFI30, LOXL1, MSLN, DHCR7, KIF14, KLK8, OAS1, BMI1, PEG10, REEP5, TUBB2A, KIF20A, TNFAIP3, AUTS2, PAICS, MCL1, HSPE1, CPVL, KLK5, PPL, CREG1, SPON1, SERPINB7,
PREPL, DNAJA3, L1CAM, ARHGAP29, ISLR, SFN, SNRPB, RDX, ERG28, PDCD6, TAF9B, SPART, MED6, HOXB2, TMEM185B, ATP6V1A, SPRR1A, YIPF5, PTGER3, TMEM126B, CFH, TAGLN2, RUNX1, BMAL2, RCN2,
TM4SF1, PSMA3, CDC123, IDH3A, KANK2, PRDX3, PHACTR2, MINDY2, BHMT2, CHORDC1, CYTH1, POLA2, AGPS, DUSP7, GFRA1, ME2, ERCC4, PAK6, SOWAHC, IFI6, SGPL1, CEBPA, CCN5, GRHPR, SNX5

Decreased expression (250):
CHAC1, PSMD4, NFATC3, OLFM4, SPINK1, LTF, MMP12, APOD, PITX3, DES, MYBPC1, HS2ST1, KRT20, GPM6B, TFF3, SRPX, TMEM158, XYLT1, MT1X, ZBTB18, SLC2A5, STXBP2, MT1M, BAMBI, FBXO11,
TCN1, SLN, GNA11, CAPN3, CEACAM1, CHRDL1, MARCHF3, BTG1, CPA3, ASS1, IKBKE, THBS4, TTN, FABP5, ACTA1, GABRP, MUC2, DEFA5, BCL2A1, CRISP3, AOC1, DLK1, MMP9, LRRN3, CAMP,
IL17RB, PLA2G2A, FLNC, GATAD2A, HIP1R, LEFTY1, SCGB2A2, PLIN2, AKT3, PROM1, LDB3, CHI3L1, PAGE4, SNCA, RUBCNL, SERPINF1, PKIA, PPP1R16B, MT1E, TARP, SPINK4, KRT19, REG3A, ALOX5, ADCY2,
PDLIM3, MT1H, PARM1, CKM, ATP1A2, MMP7, RNF128, LCN2, PENK, SPON2, FKBP11, MYL2, FCGBP, PRG2, CD52, MKNK2, TCF7, PDLIM5, ZBTB16, SYNM, CDH17, CYTIP, P2RX5, SLC35D1, ZMYND8,
MGP, DEFA4, COCH, NUDT11, PCP4, CD96, MT1F, PID1, NRCAM, WFDC1, C1orf54, RRAGD, DNAJC7, BIN1, HEPH, CCL4, LCP1, TCL1A, PDE8B, CHFR, IPO13, MT1G, LGALS4, AEBP1, DPP6,
SLC26A3, ALDH1A1, CRYAB, WASHC4, CTSD, ACTC1, CXCL3, ALAS2, CLDN5, ARHGAP6, NPY, AZGP1, CEACAM7, KLRB1, ARPP21, IGFBP4, CLCA1, NOX1, SERPINA1, FABP1, COL2A1, MLPH, INSM1, SLC5A6, DPEP1,
GSDMB, TPSAB1, A2M, LCK, F3, BMP4, CSRP3, TSPAN7, RAD23B, DGKZ, ZG16, PRSS3, TTC39A, CD19, LXN, ACTG2, LBH, GREM1, ST8SIA1, TNNC2, KLHL41, TSPO, MYOT, PRR5, TNNC1,
RFTN1, TESC, MPO, LMOD1, BAX, MT1HL1, PADI2, DEFA6, TNNT1, SCRG1, PAMR1, CYTL1, MAOA, STK10, EPS8L3, PLA1A, TNNI2, SCN3A, ATP8A1, PAX5, BANK1, ATP10B, PAN2, CD177, TM4SF4,
CEACAM8, SORBS1, BGN, CRABP1, AGR2, MICAL2, ABCA8, MFAP3L, SF3A2, DDX3Y, CA4, NUDT4, TPM3, ACTN2, STX8, REG1A, GPX2, KCNJ16, EPCAM, MID1, MYL1, PTK2B, NANS, TUBB2B, TCIM,
NDRG1, S100P, CLDN8, RGS17, SGCG, RCAN1, POSTN, JUN, DTNA, AKAP7, PCDH9, PLPP1, CNN1, MYOM2, LUZP1, CST7, CALML4, STAB1, CTNNA2, CXCL5, NOTCH1, FAR2, ICAM2, C14orf132, BSG

Set: CD33
CD33 molecule.  (NCBI Entrez Gene Database, 945)
Link: https://ncbi.nlm.nih.gov/gene/945
